CPC013 SKB 24H-BRD-A75931230-10.0
Homo sapiens, Enrichr library LINCS L1000 Chem Pert

Set type: genes differentially expressed after treatment with a drug or compound
Resource: https://clue.io/

Up-regulated or higher (27):
ZNF83, PMAIP1, STAMBP, GYG2, ANK2, BRCA2, BBIP1, ZNF821, HUS1, ALX3, EHD1, IPPK, ATXN1, LAMB4, HNRNPH2, HDLBP, PTK2B, PPP2R5A, FAM149B1, XK, MISP, ALDH3A1, ACTL7A, MTCL1, DDX19A,
CNMD, RPP38

Down-regulated or lower (58):
SRC SLC22A1 GAPDH CHRNG NPR2 RFPL2 TOR1AIP1 RPL18 PLXNA1 BRD3OS SSTR3 PLXDC1 HEY1 RREB1 C11orf71 COPE SLC38A7 CHRNA4 BCLAF1 RFX1 SIKE1 SERPINB13 CORO1A JMJD7 LRRC15
AKT1 PLSCR2 NRIP3 NPEPL1 SQLE NQO2 PODXL IKBKB SLC29A1 CTRB2 SLC38A6 CD47 SFN ATG4A PIGB PLK1 SPPL2B ITGBL1 CDKN2D CSGALNACT2 PLP1 PIK3C2B CYP2W1 HBS1L PRCP
ABHD2 TMEM106C DECR2 SLC30A10 SPINK2 SNAPC3 SLC3A2 RPA1
